Organism: Homo sapiens
Source: Enrichr library LINCS L1000 Chem Pert
Set type: genes differentially expressed after treatment with a drug or compound
Resource: https://clue.io/

Up-regulated or higher (75):
- AAGAB (alpha and gamma adaptin binding protein)
- AAK1 (AP2 associated kinase 1)
- ABCA1 (ATP binding cassette subfamily A member 1)
- ADAMTS13 (ADAM metallopeptidase with thrombospondin type 1 motif 13)
- ALDH18A1 (aldehyde dehydrogenase 18 family member A1)
- AMZ2 (archaelysin family metallopeptidase 2)
- ANXA2P1 (annexin A2 pseudogene 1)
- ANXA2P2 (annexin A2 pseudogene 2)
- AP2S1 (adaptor related protein complex 2 subunit sigma 1)
- ARID4B (AT-rich interaction domain 4B)
- AURKA (aurora kinase A)
- BCL6 (BCL6 transcription repressor)
- BSPRY (B-box and SPRY domain containing)
- CALU (calumenin)
- CCL18 (C-C motif chemokine ligand 18)
- CCND3 (cyclin D3)
- CENPC (centromere protein C)
- CEP104 (centrosomal protein 104)
- CFH (complement factor H)
- CLCN7 (Cl-/H+ antiporter 7)
- CMAS (cytidine monophosphate N-acetylneuraminic acid synthetase)
- COL1A1 (collagen type I alpha 1 chain)
- DICER1 (dicer 1, ribonuclease III)
- DSG2 (desmoglein 2)
- DTNB (dystrobrevin beta)
- DVL1 (dishevelled segment polarity protein 1)
- EML3 (EMAP like 3)
- EPOR (erythropoietin receptor)
- ESR1 (estrogen receptor 1)
- ETF1 (eukaryotic translation termination factor 1)
- EZH1 (enhancer of zeste 1 polycomb repressive complex 2 subunit)
- FAH (fumarylacetoacetate hydrolase)
- FAM234B (family with sequence similarity 234 member B)
- G6PC2 (glucose-6-phosphatase catalytic subunit 2)
- GINS3 (GINS complex subunit 3)
- GTF2H2B (general transcription factor IIH subunit 2B (pseudogene))
- HSP90B1 (heat shock protein 90 beta family member 1)
- HUNK (hormonally up-regulated Neu-associated kinase)
- IDUA (alpha-L-iduronidase)
- IL17RC (interleukin 17 receptor C)
- ITGA2B (integrin subunit alpha 2b)
- KCNQ2 (potassium voltage-gated channel subfamily Q member 2)
- KIF5C (kinesin family member 5C)
- KRT34 (keratin 34)
- LGMN (legumain)
- LHCGR (luteinizing hormone/choriogonadotropin receptor)
- MAP3K3 (mitogen-activated protein kinase kinase kinase 3)
- MARS1 (methionyl-tRNA synthetase 1)
- MELK (maternal embryonic leucine zipper kinase)
- MIS18A (MIS18 kinetochore protein A)
- MLEC (malectin)
- NOX4 (NADPH oxidase 4)
- NPTN (neuroplastin)
- NR0B1 (nuclear receptor subfamily 0 group B member 1)
- NR0B2 (nuclear receptor subfamily 0 group B member 2)
- NREP (neuronal regeneration related protein)
- NUDT7 (nudix hydrolase 7)
- NUSAP1 (nucleolar and spindle associated protein 1)
- PHKB (phosphorylase kinase regulatory subunit beta)
- PTK2B (protein tyrosine kinase 2 beta)
- RAP2A (RAP2A, member of RAS oncogene family)
- RBKS (ribokinase)
- SMYD3 (SET and MYND domain containing 3)
- STIMATE (STIM activating enhancer)
- TAF4 (TATA-box binding protein associated factor 4)
- TBC1D1 (TBC1 domain family member 1)
- TM4SF1 (transmembrane 4 L six family member 1)
- UBE2C (ubiquitin conjugating enzyme E2 C)
- UBE3B (ubiquitin protein ligase E3B)
- WASHC4 (WASH complex subunit 4)
- XK (X-linked Kx blood group antigen, Kell and VPS13A binding protein)
- YRDC (yrdC N6-threonylcarbamoyltransferase domain containing)
- ZKSCAN5 (zinc finger with KRAB and SCAN domains 5)
- ZNF586 (zinc finger protein 586)
- ZNF768 (zinc finger protein 768)

Down-regulated or lower (75):
- ABCC6 (ATP binding cassette subfamily C member 6)
- ABCD1 (ATP binding cassette subfamily D member 1)
- ACOT7 (acyl-CoA thioesterase 7)
- ADH7 (alcohol dehydrogenase 7 (class IV), mu or sigma polypeptide)
- AIMP2 (aminoacyl tRNA synthetase complex interacting multifunctional protein 2)
- ALDH9A1 (aldehyde dehydrogenase 9 family member A1)
- ALOX5AP (arachidonate 5-lipoxygenase activating protein)
- APOF (apolipoprotein F)
- ARL3 (ARF like GTPase 3)
- ARPC4 (actin related protein 2/3 complex subunit 4)
- ASMT (acetylserotonin O-methyltransferase)
- ASS1 (argininosuccinate synthase 1)
- ATP6V0A2 (ATPase H+ transporting V0 subunit a2)
- ATXN7L1 (ataxin 7 like 1)
- BABAM2 (BRISC and BRCA1 A complex member 2)
- BBS4 (Bardet-Biedl syndrome 4)
- BFAR (bifunctional apoptosis regulator)
- BMP3 (bone morphogenetic protein 3)
- CACNB1 (calcium voltage-gated channel auxiliary subunit beta 1)
- CALU (calumenin)
- CAMK2B (calcium/calmodulin dependent protein kinase II beta)
- CCNT2 (cyclin T2)
- CD164 (CD164 molecule)
- CDK19 (cyclin dependent kinase 19)
- CHKA (choline kinase alpha)
- COPB2 (coat protein complex I subunit beta 2)
- CPSF7 (cleavage and polyadenylation specific factor 7)
- CRIM1 (cysteine rich transmembrane BMP regulator 1)
- CYP2A7 (cytochrome P450 family 2 subfamily A member 7)
- CYP3A43 (cytochrome P450 family 3 subfamily A member 43)
- DAXX (death domain associated protein)
- DDAH1 (dimethylarginine dimethylaminohydrolase 1)
- DKFZP434A062 (uncharacterized LOC26102)
- DLGAP4 (DLG associated protein 4)
- DPT (dermatopontin)
- DTNA (dystrobrevin alpha)
- EIF4EBP1 (eukaryotic translation initiation factor 4E binding protein 1)
- ELF4 (E74 like ETS transcription factor 4)
- EPB41L1 (erythrocyte membrane protein band 4.1 like 1)
- FDFT1 (farnesyl-diphosphate farnesyltransferase 1)
- FGA (fibrinogen alpha chain)
- GATA3 (GATA binding protein 3)
- GLP2R (glucagon like peptide 2 receptor)
- GNAO1 (G protein subunit alpha o1)
- GNAT1 (G protein subunit alpha transducin 1)
- GZMK (granzyme K)
- HIF1AN (hypoxia inducible factor 1 subunit alpha inhibitor)
- HLA-DQB1 (major histocompatibility complex, class II, DQ beta 1)
- HLA-DRA (major histocompatibility complex, class II, DR alpha)
- HOXA6 (homeobox A6)
- HPCAL4 (hippocalcin like 4)
- IFRD2 (interferon related developmental regulator 2)
- IFT122 (intraflagellar transport 122)
- IPO13 (importin 13)
- LBP (lipopolysaccharide binding protein)
- LDB3 (LIM domain binding 3)
- MAP3K4 (mitogen-activated protein kinase kinase kinase 4)
- MIF (macrophage migration inhibitory factor)
- MUC1 (mucin 1, cell surface associated)
- NR1H2 (nuclear receptor subfamily 1 group H member 2)
- NR3C1 (nuclear receptor subfamily 3 group C member 1)
- NR3C2 (nuclear receptor subfamily 3 group C member 2)
- NRF1 (nuclear respiratory factor 1)
- OXA1L (OXA1L mitochondrial inner membrane insertase)
- P2RY14 (purinergic receptor P2Y14)
- P2RY2 (purinergic receptor P2Y2)
- PCM1 (pericentriolar material 1)
- PIK3R4 (phosphoinositide-3-kinase regulatory subunit 4)
- PPP1R17 (protein phosphatase 1 regulatory subunit 17)
- RBCK1 (RANBP2-type and C3HC4-type zinc finger containing 1)
- SLC5A6 (solute carrier family 5 member 6)
- TBC1D31 (TBC1 domain family member 31)
- TLE6 (TLE family member 6, subcortical maternal complex member)
- TRMT5 (tRNA methyltransferase 5)
- UBE3C (ubiquitin protein ligase E3C)

Set: CPC006 SKLU1 6H-b675700.cdx-0.04
